Gene list: Prestwick-691-4092
Species: Homo sapiens
Database: Harmonizome dataset CMAP Signatures of Differentially Expressed Genes for Small Molecules
Set type: small molecule perturbation
Association: gene-small molecule associations by differential expression of gene following small molecule perturbation
Measurement: gene expression by microarray

Increased expression (99):
- ABCC3 (ATP binding cassette subfamily C member 3)
- ACADS (acyl-CoA dehydrogenase short chain)
- ACOX3 (acyl-CoA oxidase 3, pristanoyl)
- ADGRB2 (adhesion G protein-coupled receptor B2)
- APOC4 (apolipoprotein C4)
- APP (amyloid beta precursor protein)
- ARHGAP26 (Rho GTPase activating protein 26)
- ARSD (arylsulfatase D)
- ATG2A (autophagy related 2A)
- BMP7 (bone morphogenetic protein 7)
- CA12 (carbonic anhydrase 12)
- CD22 (CD22 molecule)
- CD58 (CD58 molecule)
- CDK13 (cyclin dependent kinase 13)
- CEMP1 (cementum protein 1)
- CEP295 (centrosomal protein 295)
- CITED1 (Cbp/p300 interacting transactivator with ED-rich tail 1)
- COMMD4 (COMM domain containing 4)
- CORO7 (coronin 7)
- CRYBG2 (crystallin beta-gamma domain containing 2)
- CTSZ (cathepsin Z)
- DAAM2 (dishevelled associated activator of morphogenesis 2)
- DBNDD1 (dysbindin domain containing 1)
- DCTN2 (dynactin subunit 2)
- DNAJB12 (DnaJ heat shock protein family (Hsp40) member B12)
- EIF3F (eukaryotic translation initiation factor 3 subunit F)
- EMC3 (ER membrane protein complex subunit 3)
- ENPP2 (ectonucleotide pyrophosphatase/phosphodiesterase 2)
- ENTPD1 (ectonucleoside triphosphate diphosphohydrolase 1)
- EPS8L1 (EPS8 signaling adaptor L1)
- ERC1 (ELKS/RAB6-interacting/CAST family member 1)
- ERCC4 (ERCC excision repair 4, endonuclease catalytic subunit)
- FABP7 (fatty acid binding protein 7)
- FAM163A (family with sequence similarity 163 member A)
- FGF18 (fibroblast growth factor 18)
- FUT6 (fucosyltransferase 6)
- G3BP1 (G3BP stress granule assembly factor 1)
- GABRR2 (gamma-aminobutyric acid type A receptor subunit rho2)
- GAS2L1 (growth arrest specific 2 like 1)
- GCNT1 (glucosaminyl (N-acetyl) transferase 1)
- HFE (homeostatic iron regulator)
- HLA-DOA (major histocompatibility complex, class II, DO alpha)
- HSD3B1 (hydroxy-delta-5-steroid dehydrogenase, 3 beta- and steroid delta-isomerase 1)
- IDI2-AS1 (IDI2 antisense RNA 1)
- IGF1 (insulin like growth factor 1)
- IL1RN (interleukin 1 receptor antagonist)
- INO80B (INO80 complex subunit B)
- KHK (ketohexokinase)
- KISS1 (KiSS-1 metastasis suppressor)
- KLHL18 (kelch like family member 18)
- KRT4 (keratin 4)
- LINC00312 (long independently transcribed non-coding RNA 312)
- LRRFIP1 (LRR binding FLII interacting protein 1)
- MAN1A2 (mannosidase alpha class 1A member 2)
- MAPK11 (mitogen-activated protein kinase 11)
- MBD2 (methyl-CpG binding domain protein 2)
- MEGF6 (multiple EGF like domains 6)
- MICAL2 (microtubule associated monooxygenase, calponin and LIM domain containing 2)
- N4BP2L1 (NEDD4 binding protein 2 like 1)
- NR1H4 (nuclear receptor subfamily 1 group H member 4)
- NR4A3 (nuclear receptor subfamily 4 group A member 3)
- ONECUT2 (one cut homeobox 2)
- OPRPN (opiorphin prepropeptide)
- PAPPA2 (pappalysin 2)
- PBX1 (PBX homeobox 1)
- PDE10A (phosphodiesterase 10A)
- PLCD1 (phospholipase C delta 1)
- PLK4 (polo like kinase 4)
- PMS2P4 (PMS1 homolog 2, mismatch repair system component pseudogene 4)
- POM121L2 (POM121 transmembrane nucleoporin like 2)
- PRSS8 (serine protease 8)
- PTCH1 (patched 1)
- PTGIR (prostaglandin I2 receptor)
- RASSF4 (Ras association domain family member 4)
- RBM26 (RNA binding motif protein 26)
- RIF1 (replication timing regulatory factor 1)
- RMND5A (required for meiotic nuclear division 5 homolog A)
- RPH3A (rabphilin 3A)
- RRN3P1 (RRN3 pseudogene 1)
- RRP12 (ribosomal RNA processing 12 homolog)
- RUNX1 (RUNX family transcription factor 1)
- SIGLEC6 (sialic acid binding Ig like lectin 6)
- SLC12A4 (solute carrier family 12 member 4)
- SLC1A4 (solute carrier family 1 member 4)
- SNCA (synuclein alpha)
- SPANXC (SPANX family member C)
- SPRED2 (sprouty related EVH1 domain containing 2)
- SRCAP (Snf2 related CREBBP activator protein)
- SULT2B1 (sulfotransferase family 2B member 1)
- TNIK (TRAF2 and NCK interacting kinase)
- TNS1 (tensin 1)
- TRIO (trio Rho guanine nucleotide exchange factor)
- TSPAN8 (tetraspanin 8)
- VWA5A (von Willebrand factor A domain containing 5A)
- WT1-AS (WT1 antisense RNA)
- XRCC6 (X-ray repair cross complementing 6)
- ZNF334 (zinc finger protein 334)
- ZNF440 (zinc finger protein 440)
- ZNF613 (zinc finger protein 613)

Decreased expression (98):
PODXL2, ETS1, CHRNA9, SIX3, NNAT, SLC1A6, FRS3, SUPT5H, UNC93B1, NPPB, ROBO3, MYO1F, CNGB3, TFDP3, ODF2, KRT31, PTPN7, LY6G6C, ERN2, IL18R1, CISH, ADAMTS5, CCDC186, AMH, ZBTB6,
SLC2A8, PLPPR1, TGFBI, KLHL25, P2RY1, CACNG1, LOC202181, ARHGEF38, YJU2, LIME1, HHAT, RUSC2, BRSK2, ZNF549, CCDC85C, PIP5K1A, ZNF695, MYOZ3, H3C11, SLC18A2, LINC00115, VN1R1, CTSF, STRN, ABCG2,
HRH2, LRRC2, IFIT3, MAP3K7CL, USB1, ERO1B, CIAO3, SCGB2A1, KCNS1, CASS4, MATN3, GNA14, CPNE7, LIFR, COX6A2, OXCT2, SLC9A2, LOXL3, CDKL1, HIRA, MYO15A, H3C3, PARP8, OSBP2, EYA4,
WDR62, SULT1B1, TBC1D22B, PPP1R14D, SMPD2, MRPL41, H1-3, HMOX1, ZXDB, NGF, RNF19A, SCN1B, LATS1, H4C5, FKBP5, AKAP5, ENO3, KHDRBS2, BAGE, TRMT44, LOC390998, SLC6A20, TUBA3C
